# A549 INO-1001 10NM 24H

Organism: Homo sapiens
Source: Enrichr library Sciplex Drug Perturbation Signatures 2025
Set type: genes differentially expressed after treatment with a drug or compound
Resource: https://jaspar.elixir.no/

Up-regulated or higher (500):
PDIA5, PCYOX1, SPIDR, RPS16, IQSEC1, EFR3B, PSMD11, TNS3, MISP, CALU, XRCC1, EXOSC1, UGDH, RABEP2, ZNFX1, ACTN4, GALNT1, DCUN1D4, ACSL3, GDE1, MAP3K14, ADD1, SH3PXD2A, HMGXB4, TNFRSF21,
HDGF, PLCE1, NCAPD2, MACF1, ZKSCAN1, AGO2, KDELR1, NOP56, UQCRC1, DNAJC5, DRC8, ANXA1, ANXA4, BLVRB, PRIM2, HMOX2, EXOC4, WIPF2, HADHA, MKI67, UBE2Q2, RANBP17, AKR1B10, FGD4, PLEKHA1,
IDE, ANXA11, SLC12A2, HNRNPUL1, GPS1, TRIP12, IPO9, MBNL1, DHCR7, AKR1B1, TASOR2, CBX1, VAC14, GPATCH4, TNPO3, BIRC6, RPAP3, RNASEH1, JMJD1C, DBI, TNS4, NCOA3, SNRPA, DZIP1, GEN1,
CMC2, AUP1, RAD51B, PBX3, TIMCC, ARHGAP21, MAD1L1, ATP1B1, CELF1, NCLN, ATP2B1, MTCH2, MICAL3, PACS1, CHD1, SNX13, RPL29, DHRS3, ADAM10, DIAPH3, GNPDA1, MYBBP1A, RSBN1L, FTH1, CUL3,
HIPK2, EIF5AL1, ANKFY1, SYTL2, KATNBL1, MYEOV, RNF213, PDPR, MRNIP, EEF1D, SLC1A5, ZNF33B, BRCA1, CNTNAP3, MICU1, ETF1, FBXW7, SLC4A7, IQGAP3, KIF5B, DOCK4, PTMS, GAPDH, DNM2, NFIB,
MMP28, GMCL1, ATP6V0A1, CHD4, IDS, LGALS12, PRDX5, RRP12, TMEM106B, RRBP1, CTSD, JMJD6, KRT8, ERCC3, PCDHB16, GPC1, CEACAM6, MORF4L2, REXO4, HACD3, SYCP2, CHRNA5, PKM, NAA25, EIF4A3,
UBE2K, ELF3, CDK4, LASP1, JAG1, NR3C1, GPX2, POLR2A, DSTN, MYOF, DSCAM, CLASP1, VEZT, RPSA, CANT1, RPL38, PHPT1, P4HA1, CEMIP2, ANKRD13D, DCBLD2, ANKLE2, SOS1, NUP62, SYT1,
SCAMP3, SEPTIN10, BPTF, MED13, SNRPD3, MAP4, SH3KBP1, RPS5, PON2, AKR1C2, RAB11FIP3, RAD21, CUEDC1, CLPX, LLGL2, FUT8, WNT7B, VDAC2, WNK1, LTBP1, CLSTN1, FLNA, LMBR1, OSGIN2, ASXL2,
BICDL1, KNL1, BAG3, FA2H, PLEC, PSMB5, DNAJC1, FBXO34, ECI1, EPB41L1, TJP1, MYL6, CPLX2, PTGR1, PLOD2, COPB1, SLC7A11, MANSC1, PRPF40A, UBTF, LPXN, CYP20A1, CTNNA1, ACTG1, S100A4,
GDNF, CCT2, SAP130, YWHAZ, MMS19, LRP8, CNOT1, CCT8, NEIL3, MRPL40, ATG10, FLII, PRELID1, CD151, CENPE, BAZ1B, FBXL5, DENND1B, PTK2, LGALS3, HSPA4, PARD3, NR6A1, ZMYM1, MYO9A,
EPB41L4A, CAPN2, DNAJC8, LYPLA1, ECT2, DENND1A, PLEKHA5, GSR, ABHD2, CHCHD3, GSTCD, PFKP, TACC1, CNTN1, ABL1, UBAC2, MINK1, ITGAV, FOXM1, CCNYL1, CHSY1, BCL2L1, HDAC4, TAF1B, PLCXD3,
NEDD4L, RPS20, NHLRC2, SNX6, NRCAM, MRTFA, NT5C3A, HSP90AA1, ZNF280C, RBM47, KIF24, RPL37A, IGFBP6, ACLY, UQCRH, CALM1, SPTBN1, BRD10, NCOA2, VPS13C, OAZ1, SH2D4A, NR2F6, CORO7-PAM16, CLNS1A,
KRT18, SERINC5, SMYD3, RPS15, ATXN2, GALNT15, KLHL22, NECTIN2, HMBOX1, INVS, RPS14, PBX1, HSPBP1, LYN, POC1B, ZDHHC20, NQO1, PPP2R2A, SLC35H1, PMEPA1, PSMA1, RPS4X, MGAT5, UBE2G1, GATAD2B,
AKR1A1, THOC2, TTC21B, RPL13A, RAD52, S100A10, DNAJC11, ABTB3, CACNA2D1, FBXL17, ZNF623, MRPS18B, PTPRM, RBM41, DPYSL2, PSME4, PHTF2, TULP4, MCM8, NEBL, KHSRP, CCDC137, CCNB1, SYNE2, MRPS35,
PRKAR1B, ANKRD50, SCAF1, EMC8, MAP3K1, DHX29, HERC2, TEAD1, S100A11, GSTP1, CLIP1, IKBIP, PCSK5, PLCH1, VPS13B, GPC6, LPP, ANXA2, RPL9, CREBBP, COASY, HIF1A, CGGBP1, ZBTB7A, AP2M1,
TRIOBP, SERPINE1, HMGB1, ADGRG6, ARL4C, EIF3A, DIAPH2, RALGAPA2, SLC2A6, CEP350, CORO1C, SLC25A25, DST, TGOLN2, ST8SIA4, EXOC6B, C1QTNF6, UBL4A, DDX56, P4HA3, COX6A1, IGF2BP1, KIAA1671, ASPM, YWHAB,
SLC7A7, CDK5RAP2, FKBP15, PSMB7, CLTC, ZNF609, GPAT3, GPX1, GRK5, ARHGAP18, DNAJB1, EPHX1, NETO2, TOMM7, CDH2, KAT6A, DNAJC9, IPO11, DHDDS, INTS15, SIK3, MRPS11, TAGLN2, LRIF1, GLS2,
MLPH, ITCH, PA2G4, SLC52A2, S100A6, AURKA, RSL24D1, TSC2, SNX5, MPHOSPH9, KPNB1, HSPA8, CNNM1, ZFAND5, AMBRA1, ABL2, VPS25, MARK2, MED27, BARD1, TAC4, ACTR3B, DSPP, XRCC3, GARRE1,
KIF14, ALDH3A1, CCND1, CTTN, EEF2, TANGO6, DHX33, SMARCC2, CENPF, ANKRD11, STX2, AGR2, RFX7, GNPAT, RNF170, PDE4B, ZNF680, PTPN9, TYW1B, RAB34, ENO1, OGA, RPS17, SF3B3, FTL,
AKR1C1, ANAPC5, GSK3B, XPNPEP1, STAM2, SMG1, ATP9B, SLC44A1, PDE8A, STK38, CASD1, FLOT2, DLGAP3, PSMA7, URB2, ZMYND8, MRTFB, MTDH, TNRC18, NAA20, POLA1, CENPX, LARP1, CCSER2, TPI1

Down-regulated or lower (500):
KIAA0232, NTN4, IPO7, ABI2, PARD3B, MYCBP2, TRA2A, TBL1X, NONO, ABCC3, CEP290, IFRD1, LPGAT1, RSU1, FOCAD, FEZ2, KLF12, CAPN7, DCDC2, CP, AOPEP, FAF1, TRRAP, KIF3B, RBM14-RBM4,
ADCY6, CTBP2, MIA3, NPM1, SMC3, BCAS1, UTRN, XRCC5, NOP2, UCK2, RPS23, CCAR1, MEIS3, CNOT4, PHF21A, SLC22A3, CNKSR3, NIPBL, LEO1, FBXW8, MUC5B, DPY19L1, FSTL4, SPPL2A, TMEM161B,
TCF7L2, ZNF704, SPIRE1, DNAH14, MLXIP, PRKAR1A, FAM161A, HDGFL3, HOMER1, ERC2, KIAA0319, MYO9B, SCD, FAM107B, YWHAE, UBAP2, ACACA, SLC23A1, FILIP1, GNB5, PAFAH1B1, MYO6, TGFBR2, GALNT10, BRD4,
NRIP1, SEPTIN6, CTSL, ERMP1, IER3, TACC2, MAVS, STX8, RPS3, CPSF3, RPS11, CRK, MTIF2, AKAP13, CD81, ENOX2, ZFAND3, SIN3A, RNF38, KLF3, RBM6, CACNA1D, HECTD1, UBE2R2, LRP6,
BTRC, RPL32, MPRIP, EIF4G3, OXSR1, SCN9A, ARMH3, RHOBTB1, SRSF4, PTPRF, TUBD1, MZT2A, MCU, MIA2, PLD3, CYB5B, AKAP9, DOCK1, ARHGAP24, FAR1, GNAQ, ST3GAL3, RAB3GAP2, MYO1D, NPAS2,
FOXP1, PKN2, BICC1, ATP6V1D, PTPRG, EIF2AK2, WDR59, AKAP12, TAOK1, ZFAND6, ARID2, LUC7L3, LIN9, CCDC91, NBEA, TUBGCP5, FDPS, FOXO1, CLASRP, NUCB2, REEP3, UGGT1, KDM5B, ERC1, KDSR,
LRRK1, STXBP5, JUP, RSF1, MFHAS1, RASA2, USP32, DENND5B, SLC39A14, SMAD3, GNA13, NCOA1, MYO1E, KDM6A, TPM1, DOCK5, EDN1, CALR, TXN2, DOCK9, IFT81, PHKB, OPHN1, MYO18A, NUCKS1,
AVL9, YWHAQ, YAP1, AKT3, UBE2E1, KIFC3, SS18, SLC37A3, RB1CC1, SNAP25, ITGB1, PRKD3, FRMD3, ELP6, NFE2L2, DUSP16, GOLM1, ZFP36L1, RPS19, SPG11, FARP1, CMSS1, ZNF644, ATRX, PDE4D,
HORMAD1, GFPT1, TFPI, SPATS2, AVPI1, IGF2BP2, LGALS3BP, BMERB1, CMIP, PDE7B, ABCC4, METTL16, IGFBP3, BCAS3, NKAIN3, KYNU, NFE2L1, NUP98, GTF2F2, ETFA, MRPS27, CD46, WASHC4, PCDH9, PRAG1,
TCF12, VPS72, TPM2, UBE2D2, CNNM2, ACYP2, SSR1, EIF2AK1, RACK1, TRPM7, RNF217, NFAT5, FBXO11, ARHGAP5, ZBTB20, FBL, PYGB, CRTC3, NRG1, POU2F1, BRIP1, MAP1B, CTSB, ANTXR1, SLC39A11,
SLC25A21, MSI2, THSD4, GTF3C2, RPL19, PAN3, MTFR1, HNRNPL, ATE1, CAPRIN1, WWOX, WIPF1, STAT5B, EYA4, TANK, LATS1, FAM222B, IREB2, GCC2, FKBP5, SPPL3, GMDS, TMED10, RABAC1, PDIA4,
NRP1, ACBD3, CAP1, WDFY3, SSH1, DGKD, FGA, SLC2A3, PPP6R1, TAX1BP1, SUFU, ACSL4, SNRPD2, PRKCSH, USP34, RBM5, CPEB2, ULK2, SQSTM1, CDC42EP4, GPATCH8, FGB, XPO1, ARHGEF3, MFGE8,
FMNL2, MSH3, SMURF2, MLLT3, TMEM135, APBB2, CPEB4, ERRFI1, DIP2C, NUMB, SLC25A12, RABL6, ZNF638, RPS7, IARS1, EGLN1, DHX9, ARHGAP42, RFWD3, VTA1, SCYL1, NFKB1, AGO3, SEPTIN9, GGA1,
VSIG10, BMPR1B, RNF216, FNDC3B, EML4, WDHD1, SFTPA2, ARIH1, NIPSNAP1, TTC9C, BASP1, USP6NL, CD99L2, AGAP1, AATF, TMEM65, PHYKPL, PTPN2, EPC1, RNF43, PTGES3, VCAN, KNOP1, LIMS1, SLC45A4,
FLNB, ACSS2, SEZ6L2, TRIO, GOLGB1, BICD1, FCHO2, ARFGEF2, ZNF146, TMEM87A, DNPEP, BLTP1, RAB10, PLEKHA6, RPS2, WWC3, HEATR1, ZDHHC17, HSP90B1, ZSWIM6, ZNF827, UBASH3B, TMEM245, EMP2, MINDY2,
DDX54, ECE1, TC2N, THEM4, RHPN2, EZR, KMT5B, MAN2C1, CEP170, MORF4L1, GPCPD1, WWC1, PARN, PHLPP2, EVA1C, PDZD8, CLU, ZNF367, GRAMD1A, CSDE1, IFT88, INTS1, PLD5, CA12, TRAPPC9,
PRKD2, SLC38A1, NR4A2, PIK3C2A, NEMF, EHBP1, SKIL, SEC14L1, CAMSAP1, LIMD1, MUC5AC, WWTR1, RBL1, CDCA2, RBMS1, TBC1D22A, PRPF8, SP3, UBR1, MTUS1, RPL15, GXYLT1, DCP1A, ALCAM, AK8,
SLC25A16, NUCB1, SLC6A6, RNF145, SH3D19, GIPC1, TNPO1, CNTNAP3B, DAPK1, GABRB3, ATP2A2, PSIP1, PCCA, ENAH, PHF8, GCLM, PCGF5, UBE4A, CDK13, CYP24A1, CYSTM1, SHANK2, PDE3A, DNAJC13, PDXK,
TGIF1, SMAD2, MIPOL1, NTRK3, ITFG2, MAP7, MYO10, SIPA1L3, FRYL, NEO1, SLC7A5, UBA2, SEC23A, EIF1, LSM14A, USP36, RPLP0, GLCE, PPP3CB, PCNX1, FGG, ZMAT4, NCOR1, MARCHF5, TMOD3,
RABEP1, PUM3, RNF19A, ASXL1, NR1D2, G3BP1, SENP6, LMNB2, CLMN, TGM2, GLIS3, NOL10, IQGAP1, ATL2, DPP8, SH3BGRL, SMOC1, ZEB1, ST6GAL2, FAM135A, PPP4R1, IMMP2L, PKN1, MAPKBP1, C5AR1
